CPC008 VCAP 24H-ncgc00167398-02-10.0
Homo sapiens, Enrichr library LINCS L1000 Chem Pert

Set type: genes differentially expressed after treatment with a drug or compound
Resource: https://clue.io/

Up-regulated or higher (116):
CHRNA9, TMEM97, RAC2, SOX11, DNAH6, CFH, ESR1, LSM14A, PKP3, HBB, DICER1, ATAD2, NOC2L, APEH, NNT, AKT1, RETREG2, PROS1, CAPRIN1, ABCA1, ADCY2, ALDH18A1, LOC100170939, BAG4, PRB1,
ALDOB, TSEN2, SYNGR3, PPP1R14B, NPY, BTN3A3, PTK2B, CASKIN2, AASS, APOB, CD81, ITGB5, HEMK1, POLE2, B3GALT1, MYLK, CEP97, ARID1A, CGGBP1, ABI2, BTG3, ERLIN1, C2orf72, RBM15B, AGPAT2,
NUP62, TMEM258, BUB1, RNMT, CEP72, CANT1, ATP8A1, CASP6, ATXN10, CYB5B, CDH10, USP14, CDC14A, RPAP1, FIS1, CACNG5, EDEM3, ANP32A, B9D2, MBNL1, RABL6, EP300, AMZ2, CLN3, BNC2,
DNAJC6, C11ORF48, KCND3, SPACA9, ARHGEF16, LOXL1, ASMTL-AS1, BOP1, EHMT1, CDHR1, ANKRD12, METTL4, CCNA2, APPBP2, CDH15, CCR3, GAPDH, HCG4B, ARRB2, EGOT, MNAT1, MBNL2, CCDC59, AMT, AK2,
PTGDR, ARHGAP33, CACTIN, CCR9, ERGIC3, ST8SIA3, DPM2, MISP, ITGB6, TP53, SLC35F6, BLCAP, MELK, GBE1, STK10, LYRM1

Down-regulated or lower (56):
ADGRE3 AFF1 AGGF1 AMD1 AOX1 ARHGAP19 ARHGAP22 ARL1 ASGR2 ATP8B2 ATXN1 CACNG2 CD320 CDK3 CEP164 CETN3 CHRNA2 CNOT4 COPB2 CYP1A2 DICER1 DOCK9 DUSP3 EID1 ERBB2
FXYD3 GPR135 GUCY1A2 H2AC4 HLA-DRA HMBS IFT122 IGFALS IKBKB IMPG1 IPPK IRF5 KARS1 KCNJ13 KCNJ14 KIF22 KRT31 ME2 MTCL1 NCKAP1 NR4A2 NRIP3 NUP210 OSBPL7 PAFAH1B1
PARM1 PRKACA SMNDC1 TRAM2 YRDC ZNF862
